Gene set: Atazanavir (sulfate)_SW1417
Species: Homo sapiens
Database: Harmonizome dataset Tahoe Therapeutics Tahoe 100M Perturbation Atlas
Description: Atazanavir (sulfate) perturbation in SW1417 cell line (Tahoe Therapeutics)
Set type: drug perturbation
Association: gene-drug perturbation associations by differential expression of gene following drug perturbation
Measurement: gene expression by RNA-seq

Increased expression (100):
- PABPC1 (poly(A) binding protein cytoplasmic 1)
- CTNNB1 (catenin beta 1)
- MACC1 (MET transcriptional regulator MACC1)
- LOC102724023 (glutamine amidotransferase class 1 domain containing 3B)
- GPRC5A (G protein-coupled receptor class C group 5 member A)
- SLC20A1 (solute carrier family 20 member 1)
- BRD2 (bromodomain containing 2)
- EZR (ezrin)
- KRT8 (keratin 8)
- ELF3 (E74 like ETS transcription factor 3)
- KMT2C (lysine methyltransferase 2C)
- CCNL1 (cyclin L1)
- HSP90AB1 (heat shock protein 90 alpha family class B member 1)
- PCBP2 (poly(rC) binding protein 2)
- EIF4G2 (eukaryotic translation initiation factor 4 gamma 2)
- TMF1 (TATA element modulatory factor 1)
- HNRNPA1 (heterogeneous nuclear ribonucleoprotein A1)
- SNX9 (sorting nexin 9)
- FXR1 (FMR1 autosomal homolog 1)
- MYO10 (myosin X)
- ESYT2 (extended synaptotagmin 2)
- MGAT5 (alpha-1,6-mannosylglycoprotein 6-beta-N-acetylglucosaminyltransferase)
- ARL5B (ARF like GTPase 5B)
- XPO1 (exportin 1)
- CAPZA2 (capping actin protein of muscle Z-line subunit alpha 2)
- PPP1R15A (protein phosphatase 1 regulatory subunit 15A)
- AFDN (afadin, adherens junction formation factor)
- PTK2 (protein tyrosine kinase 2)
- ZNF292 (zinc finger protein 292)
- TSC22D2 (TSC22 domain family member 2)
- YWHAZ (tyrosine 3-monooxygenase/tryptophan 5-monooxygenase activation protein zeta)
- COG5 (component of oligomeric golgi complex 5)
- KRT18 (keratin 18)
- MED13L (mediator complex subunit 13L)
- MKRN1 (makorin ring finger protein 1)
- UBC (ubiquitin C)
- NCKAP1 (NCK associated protein 1)
- NAMPT (nicotinamide phosphoribosyltransferase)
- SPTBN1 (spectrin beta, non-erythrocytic 1)
- ARHGEF12 (Rho guanine nucleotide exchange factor 12)
- CLTC (clathrin heavy chain)
- YTHDC1 (YTH N6-methyladenosine RNA binding protein C1)
- NPTN (neuroplastin)
- LUC7L2 (LUC7 like 2, pre-mRNA splicing factor)
- FHIP1A (FHF complex subunit HOOK interacting protein 1A)
- ADAM17 (ADAM metallopeptidase domain 17)
- YWHAE (tyrosine 3-monooxygenase/tryptophan 5-monooxygenase activation protein epsilon)
- PTPN12 (protein tyrosine phosphatase non-receptor type 12)
- TBC1D5 (TBC1 domain family member 5)
- MYO5B (myosin VB)
- RBM25 (RNA binding motif protein 25)
- FAT1 (FAT atypical cadherin 1)
- FNBP4 (formin binding protein 4)
- NR1D2 (nuclear receptor subfamily 1 group D member 2)
- KMT2E (lysine methyltransferase 2E (inactive))
- CNOT4 (CCR4-NOT transcription complex subunit 4)
- RBM5 (RNA binding motif protein 5)
- RPRD1B (regulation of nuclear pre-mRNA domain containing 1B)
- ANKRD28 (ankyrin repeat domain 28)
- EIF4A2 (eukaryotic translation initiation factor 4A2)
- INSIG1 (insulin induced gene 1)
- RICTOR (RPTOR independent companion of MTOR complex 2)
- NPM1 (nucleophosmin 1)
- SPTY2D1 (SPT2 chromatin protein domain containing 1)
- ZC3H15 (zinc finger CCCH-type containing 15)
- SRRM2 (serine/arginine repetitive matrix 2)
- WDR43 (WD repeat domain 43)
- ACSL3 (acyl-CoA synthetase long chain family member 3)
- LRRFIP2 (LRR binding FLII interacting protein 2)
- BHLHE40 (basic helix-loop-helix family member e40)
- GOLT1B (golgi transport 1B)
- ZFP36 (ZFP36 zinc finger CCCH-type)
- ECT2 (epithelial cell transforming 2)
- ATP1A4 (ATPase Na+/K+ transporting subunit alpha 4)
- EIF4G1 (eukaryotic translation initiation factor 4 gamma 1)
- KDELR1 (KDEL endoplasmic reticulum protein retention receptor 1)
- SRRM1 (serine and arginine repetitive matrix 1)
- NDRG1 (N-myc downstream regulated 1)
- DSPP (dentin sialophosphoprotein)
- H1-0 (H1.0 linker histone)
- LAMP2 (lysosome associated membrane protein 2)
- TMEM87A (transmembrane protein 87A)
- B2M (beta-2-microglobulin)
- RIOK3 (RIO kinase 3)
- PDS5B (PDS5 cohesin associated factor B)
- PSME4 (proteasome activator subunit 4)
- MAP1LC3B (microtubule associated protein 1 light chain 3 beta)
- USP6NL (USP6 N-terminal like)
- PRPF38B (pre-mRNA processing factor 38B)
- SMG7 (SMG7 nonsense mediated mRNA decay factor)
- EPB41L4B (erythrocyte membrane protein band 4.1 like 4B)
- DCBLD2 (discoidin, CUB and LCCL domain containing 2)
- PRRC2C (proline rich coiled-coil 2C)
- OXR1 (oxidation resistance 1)
- KRT19 (keratin 19)
- ESRP1 (epithelial splicing regulatory protein 1)
- UBR5 (ubiquitin protein ligase E3 component n-recognin 5)
- EPCAM (epithelial cell adhesion molecule)
- TOB1 (transducer of ERBB2, 1)
- FOS (Fos proto-oncogene, AP-1 transcription factor subunit)

Decreased expression (100):
- PTMA (prothymosin alpha)
- TMSB10 (thymosin beta 10)
- RPL35A (ribosomal protein L35a)
- FTL (ferritin light chain)
- TPT1 (tumor protein, translationally-controlled 1)
- RPS21 (ribosomal protein S21)
- RPLP1 (ribosomal protein lateral stalk subunit P1)
- GNAS (GNAS complex locus)
- RPS6 (ribosomal protein S6)
- RPLP2 (ribosomal protein lateral stalk subunit P2)
- RPL31 (ribosomal protein L31)
- RPS25 (ribosomal protein S25)
- ABTB2 (ankyrin repeat and BTB domain containing 2)
- IER3 (immediate early response 3)
- ACTG1 (actin gamma 1)
- RPL34 (ribosomal protein L34)
- RPS13 (ribosomal protein S13)
- RPS24 (ribosomal protein S24)
- RPL37A (ribosomal protein L37a)
- RPS12 (ribosomal protein S12)
- RPS29 (ribosomal protein S29)
- RPS27A (ribosomal protein S27a)
- HSPA5 (heat shock protein family A (Hsp70) member 5)
- STAT1 (signal transducer and activator of transcription 1)
- EGR1 (early growth response 1)
- FRMD5 (FERM domain containing 5)
- HLA-A (major histocompatibility complex, class I, A)
- RPS19 (ribosomal protein S19)
- RPL28 (ribosomal protein L28)
- RPS8 (ribosomal protein S8)
- STAU1 (staufen double-stranded RNA binding protein 1)
- SLC20A2 (solute carrier family 20 member 2)
- RPL38 (ribosomal protein L38)
- RPS23 (ribosomal protein S23)
- EHBP1 (EH domain binding protein 1)
- RPL23 (ribosomal protein L23)
- IFIH1 (interferon induced with helicase C domain 1)
- SDC4 (syndecan 4)
- INTS6 (integrator complex subunit 6)
- RPL36A (ribosomal protein L36a)
- ZC3HAV1 (zinc finger CCCH-type containing, antiviral 1)
- RPL37 (ribosomal protein L37)
- HLA-B (major histocompatibility complex, class I, B)
- SMURF2 (SMAD specific E3 ubiquitin protein ligase 2)
- RPL36 (ribosomal protein L36)
- RPL9 (ribosomal protein L9)
- GMDS (GDP-mannose 4,6-dehydratase)
- IFI6 (interferon alpha inducible protein 6)
- VCL (vinculin)
- EXT1 (exostosin glycosyltransferase 1)
- RPS11 (ribosomal protein S11)
- EEF1D (eukaryotic translation elongation factor 1 delta)
- ETV6 (ETS variant transcription factor 6)
- HSP90B1 (heat shock protein 90 beta family member 1)
- ZSWIM6 (zinc finger SWIM-type containing 6)
- ARHGAP5 (Rho GTPase activating protein 5)
- PTPRN2 (protein tyrosine phosphatase receptor type N2)
- SLC12A2 (solute carrier family 12 member 2)
- RPL12 (ribosomal protein L12)
- CUX1 (cut like homeobox 1)
- YWHAB (tyrosine 3-monooxygenase/tryptophan 5-monooxygenase activation protein beta)
- ID1 (inhibitor of DNA binding 1)
- IFIT2 (interferon induced protein with tetratricopeptide repeats 2)
- CD55 (CD55 molecule (Cromer blood group))
- TAS2R14 (taste 2 receptor member 14)
- RPS14 (ribosomal protein S14)
- RIGI (RNA sensor RIG-I)
- KDM3A (lysine demethylase 3A)
- ATP5F1E (ATP synthase F1 subunit epsilon)
- CDK12 (cyclin dependent kinase 12)
- CDK13 (cyclin dependent kinase 13)
- RRBP1 (ribosome binding protein 1)
- AP3B1 (adaptor related protein complex 3 subunit beta 1)
- NUFIP2 (nuclear FMR1 interacting protein 2)
- RABGEF1 (RAB guanine nucleotide exchange factor 1)
- TRMT112 (tRNA methyltransferase activator subunit 11-2)
- ANKHD1 (ankyrin repeat and KH domain containing 1)
- RALY (RALY heterogeneous nuclear ribonucleoprotein)
- PRPF6 (pre-mRNA processing factor 6)
- ARPC2 (actin related protein 2/3 complex subunit 2)
- ZNFX1 (zinc finger NFX1-type containing 1)
- PITPNC1 (phosphatidylinositol transfer protein cytoplasmic 1)
- CEMIP (cell migration inducing hyaluronidase 1)
- SELENOK (selenoprotein K)
- CADPS (calcium dependent secretion activator)
- TBC1D8 (TBC1 domain family member 8)
- HDAC8 (histone deacetylase 8)
- GCC2 (GRIP and coiled-coil domain containing 2)
- BACH2 (BACH transcriptional regulator 2)
- PCLO (piccolo presynaptic cytomatrix protein)
- CELF1 (CUGBP Elav-like family member 1)
- FBXO34 (F-box protein 34)
- IMMP2L (inner mitochondrial membrane peptidase subunit 2)
- SNTB1 (syntrophin beta 1)
- RPL27 (ribosomal protein L27)
- MYO1E (myosin IE)
- BCL2L1 (BCL2 like 1)
- ZMYND8 (zinc finger MYND-type containing 8)
- RPL7A (ribosomal protein L7a)
- TPM4 (tropomyosin 4)
